Organism: Homo sapiens
Source: Harmonizome dataset LINCS L1000 CMAP Chemical Perturbation Consensus Signatures
Set type: small molecule perturbation
Association: gene-small molecule associations by differential expression of gene following small molecule perturbation
Measurement: gene expression by L1000 assay

Increased expression (263):
EFCAB14, CSNK2B, CTCF, DHX38, PCCA, RTF2, MCM3, RBM5, PLEKHS1, RNF114, PRPF3, EXT2, FRK, IK, AIFM1, STX4, PRKACA, HCFC1, CHD4, SLC6A2, BCL2L13, NASP, FAM32A, SEMA3C, EBNA1BP2,
LRPAP1, PFKFB3, RAPGEF3, CUL4B, DAP, AMPD2, YJU2B, PRSS21, RAF1, CDH17, PSMD13, BTF3P11, HTATSF1, ZXDC, SPG7, HSP90B2P, CETN1, SRRM2, VAV1, USH1C, PHGDH, LUC7L, NELFE, GABRB3, PI4KB,
PDHA1, CD320, DHX16, ITGB8, HDAC1, SEMA3A, UBN1, HSP90AB1, NUDC, GLG1, PPP1R1A, POLR1C, GRIK2, ARHGAP45, KCNH6, PEX2, ABCD4, NRDC, EOLA2-DT, PPIEL, OR1F1, WWP2, FOCAD, DLG3, OR1E1,
CFAP69, NFS1, EIF3F, TMED1, ZHX3, LRP12, PDCD5, HARS2, MMP19, RAD23A, PLA2G12A, AHCY, PPFIBP1, SUGP1, LMAN2, EDC4, CBX5, STAT4, TMEM231, CXCL3, MCCC1, DGKA, ME1, FGB, NSFL1C,
SEC24D, SEC13, PSMC1, KHDRBS1, SNRPA, DLK1, ANP32B, CLK2, MAEA, SAFB, NDUFS3, PCMT1, MACROH2A1, HCP5, S100A5, WDR59, SLC23A2, BABAM1, SLC2A3, NBPF10, MID1IP1, DCUN1D2, CCND3, ENGASE, INA,
RIMBP2, CLEC11A, LPAR2, ACOT13, E4F1, SETDB1, PRRC1, DNAL4, MME, ANKRD11, PLCB4, TCL6, POF1B, UBE2I, HOXB6, PRCC, TPD52L2, RAE1, PSMD4, TLE4, SLC9A8, OS9, GPR183, PDE4DIP, PORCN,
C5AR1, KCNK5, GBE1, NOTCH4, TUBGCP2, SF3A3, RARS1, SND1, PDXDC1, GORASP1, ALDH9A1, GNAI2, GNL1, GMPS, PSMB8, GPKOW, NBR1, MYB, GRHPR, TYK2, UNC5C, PSG4, SART1, MXRA5, MRNIP,
EGLN3, XPC, NPY1R, RGSL1, TMPRSS4, RASA4, ZNF204P, HDHD5, DRD5, CMTR1, LCMT1, PTPRR, UBE2A, SPTLC3, CIITA, TSPYL5, GOLGA2, STX16, TRIM38, EPB41L2, BLMH, MYDGF, CBS, NAXD, ARRB2,
POLR3C, NDP, NPY5R, SNRNP70, COPS6, SYT13, GAGE1, ULK1, TRPC4AP, UBXN1, HDAC9, NUP133, WASF2, RGP1, GABBR1, LARP4B, CCNI, CBFA2T2, RNPEP, CLN8, NFIX, SEC16A, BECN1, MMP12, ABCA12,
GRAMD2B, USP22, ASPHD1, HSD17B4, DDX19A, NANOG, TM4SF4, CDK5RAP1, SRSF4, BRD7, CHMP2A, FCAR, GOLGA8H, CCL7, RRAS2, WT1-AS, CRAT, NFYC, SF3A1, POLDIP3, HNRNPDL, CCR5, ADGRL1, TRAF3IP2, DDX43,
PEX11B, SCAMP3, ORAI3, FAM111A, VPS16, MAP9, PTGER3, OR7A17, OXTR, YIPF3, NID2, ASF1B, MAGED1

Decreased expression (294):
TIMM22, RPIA, RHOB, FEZ1, KIAA1549L, TPM1, NINJ2, SCNN1D, DIXDC1, DENND1A, SOWAHC, CNN1, TMEM35A, KCNMB1, FAM110D, LYPD3, MCAM, EIF2AK3, GPR135, TBX4, ARMC8, TAGLN, WAC, APOC2, PIK3C2A,
MTERF3, SPARCL1, ECE2, TLK2, EMCN, MYH11, PRKACB, SERPINB8, PLEKHH3, MTSS1, KLK12, MYL9, WFDC1, NYX, PGM5, SACK1E, KANSL1L, ZNF271P, SMAD7, LYZ, UPK3A, GAP43, LMOD1, ATP1A2, ZBTB35,
ZNF556, ROCK2, GRM1, CADM3, SNN, AAK1, SCN1B, ATP2B3, CRYAA, ZNF197, PRMT8, VWA1, AP1S2, FNDC8, CHRNE, TBC1D9, HOXA7, CD28, SPRR2B, FGF21, ALX3, STK38L, SPRR1A, SPRR1B, GLP2R,
PCDHB11, CA5A, ANKRD1, PGC, GABRD, KRT6A, KRT37, HOXB13, FOXL1, PPP1R12B, ACKR1, EN2, KCNJ3, SSX3, COL4A1, PCDH7, ADGRG1, RPH3A, ITGA7, LFNG, C1orf54, PKIA, CCP110, MLH3, IVL,
SGCA, CRCT1, KCNK12, UCN, DCAF10, RPL35A, SCARA3, LY96, PRDX2, SSX2IP, CHRD, NEDD4L, BEST1, TMEM209, SPRR3, SLC25A32, ZBTB32, GFI1B, RYBP, FZD1, NUFIP1, TYROBP, SNCAIP, ACTG2, THSD7A,
EFR3A, NHLH2, ARHGEF3, CRYBB3, LRRC8E, MYH10, RAMP2, LYL1, RETN, SPOCK1, PLA2G5, ARL8B, SLCO2A1, MTMR12, BMP5, OBI1, PRKCG, CDKL5, MCTP1, GID4, KLK14, SOX2, ZNF536, NXPE3, ADAMTSL2,
FKBP1B, C9orf40, LOC283683, AGPAT5, PLN, KLK3, PCGF1, SLC66A2, BRIX1, IL21R, C11orf21, VWF, STEAP4, SULT2A1, HIC1, NEUROD4, PYGO1, SHH, RNASEH2B, MEF2A, KCNAB1, RPL26, PGF, ATF7, PBK,
ZNF639, ACSM1, CPQ, FXN, ANGEL2, NEURL1, FIS1, DES, DHRS7, ZBTB10, KLK2, OLFML2A, RHOBTB2, TRIM62, ZNF362, USP19, ZBTB38, UGT2A3, NUAK1, LY6D, CD74, MATN3, FOXC2, FN1, KRT84,
NDUFA2, QTMAN, LHX5, MINDY2, GSN, PIEZO2, NAA16, SERPINF1, GAPVD1, APOE, FGF17, VAMP8, WDR43, MYCT1, ACOX2, RBFOX1, FRZB, ADAM23, NT5M, FGFBP1, PCP4, PENK, TUBD1, CALD1, RAMP3,
ZNF576, KRT33A, FZD8, ACHE, MAFK, MAPK8IP2, SERPINF2, SLC49A3, MRPL52, PHLPP2, IGFALS, METTL8, RFX1, CCL17, ELN, TMEM268, CALML3, CKAP2, SVIL, SLITRK5, TXLNG, PIP5K1B, FN3K, H3-3B, GALNT1,
PCDHA5, DCAF17, KPNA4, SUB1, RGS5, PDE4C, GDF2, BMP8B, MAL, OSBP2, AVP, TSPAN32, ABLIM1, DNAAF8, ATP6V0A4, HCRTR1, KLF1, CPE, SIX1, CRTAM, EPAS1, LIM2, HNMT, TMCC1, COX6A1,
NOS1, OR7C1, TZMP1, ICAM2, ZNF468, SOD3, MAPK4, SPHK1, RXFP3, GLI1, PROC, TACC1, GLCE, DIS3, RDH14, REXO5, PRIM1, IL1RAPL1, MAPRE3

Gene set: BRD-K22874335
